# DAPK1

Organism: Homo sapiens
Source: Harmonizome dataset CM4AI KOLF21J CRISPRi Gene Perturbation Atlas
Set type: gene perturbation
Association: gene-gene perturbation associations by differential expression of gene A following perturbation of gene B
Measurement: gene expression by RNA-seq

death-associated protein kinase 1. Death-associated protein kinase 1 is a positive mediator of gamma-interferon induced programmed cell death. DAPK1 encodes a structurally unique 160-kD calmodulin dependent serine-threonine kinase that carries 8 ankyrin repeats and 2 putative P-loop consensus sites. It is a tumor suppressor candidate. Alternative splicing results in multiple transcript variants. [provided by RefSeq, Dec 2013] (NCBI Entrez Gene Database, 1612)

Increased expression (236):
NXPE2, MS4A4A, SLC46A2, KLRK1, MAGEA1, CD163, PCDHB8, TM4SF1, PCDHGB3, SLC25A41, OR2J3, SCGN, SLC6A5, NXPE1, PTPRC, PCDHA7, HHEX, USH1G, P2RY2, CD5, TNFRSF13B, PARP3, DNAJC5G, PAX3, TYRP1,
TNFSF18, SLC22A7, FAM9B, TPH1, ANXA2R, CD22, MRGPRX3, ANKRD30A, ZC3H11B, MS4A12, ICAM2, GYS2, SPI1, TNFSF10, TAL2, SFTPC, TDRD9, RGPD3, KIF2B, OR5V1, MISP, HBZ, RPEL1, NLRP4, WNT11,
SMIM39, TMEM275, NECTIN4, TMOD4, HAO2, PCDHGA9, AVPR1B, CD300LF, MGAT4D, TMIGD1, TMPRSS6, SPACDR, H2BW1, SPMIP11, EPCIP, PRR20G, LINC02268, C17orf113, H2BC12L, H3-7, OR52P1, SERTM2, CLEC20A, PAPOLB, XKR3,
CFC1, PGC, TPTE, TLR1, NHLRC4, IL5, C1orf162, OR2AT4, MSX2, OR51B5, CD48, KLRF2, FAM186B, KCND3, ABCA8, CNTN6, ZNF683, MOV10L1, COX8C, LRRC71, C7orf57, RGS21, CCR3, ZSWIM2, GALNT5,
GFI1B, CYP4F22, MAB21L1, TRIM55, APBB1IP, MUC13, ISLR, ISL2, COL17A1, PPP1R14C, CALHM3, SLC32A1, UGT2B17, COMP, AKR1B10, CH25H, ERICH4, EDN1, SUPT20HL1, C11orf97, CYSLTR1, MIEF2, P2RX2, COL6A5, CATIP,
GSC2, LGALS12, ERVV-2, POU4F3, POU4F1, OR8J1, WNT10B, GOLGA8K, RIIAD1, TRMT44, IDI2, DLX6, MLIP, TEX12, SST, SAMD7, SPEF1, TF, TH, CFB, HTR1B, GALNTL5, PSORS1C2, APOL3, HMX3,
ANKRD2, WDFY4, MAPK8IP2, HHIPL2, RNF224, PTCRA, TRPM8, CYP2W1, AQP1, CLCA1, LRRC74A, ARGFX, ANGPTL6, IL17D, PRF1, BANF2, TIGIT, LRRC43, ADAM29, PPP1R3A, OR3A3, CIDEA, SLC34A1, SERPINC1, LDLRAD2,
CALML4, VASN, XIRP2, SLC26A3, LTC4S, GARNL3, KCNJ8, STC1, COMMD1, EXTL2, RAD1, SUSD5, TTPAL, FIGNL1, LFNG, DGKD, SDC2, ZCCHC10, MRPS17, TLCD4, CNR1, H3C1, GABRP, CAPN9, H1-3,
GYS1, PINX1, ISM2, MRM2, KLHL4, OLAH, TTC8, COA5, CDIP1, TMEM234, RBMX, ZNF561, MYB, AMMECR1, PARP8, PKD2, WDR91, EIF2B4, SEPTIN10, STAMBP, PSMD6, RAB5B, H2AC14, TAP1, TNFRSF10D,
ARL6IP6, NDFIP1, PDGFB, PCNA, RAB9A, CISD2, METRNL, POLE2, PAK1IP1, EID2B, CLDN11

Decreased expression (110):
CRHR1 PRSS53 GABRA1 ALDH3B1 POLR2J2 PEBP4 CSMD1 LMOD2 TTC9B TUBB1 GABRA4 GMNC GRK7 HES2 EDN3 OR56A4 GOLGA8M RNF112 PDE6C LOC107986837 CPLANE2 AJM1 APOBEC3H GRAP ABCA9
CELA2A TACSTD2 CATSPERD CKM XKRX FGR P2RY8 PRKAG2 ATXN7L3 URB2 EED EZR TTC3 EPN3 SLC25A3 DAPK1 MXRA5 TSR1 GLRX5 EBNA1BP2 ADGRV1 TNS3 PROK2 SETD1A SYNE2
RPH3AL SPP1 PLA2G2A FGFR1OP2 UVRAG IVD ARL9 ZNF507 ZNF574 SEZ6 SEC13 NR5A2 IL18 PDE8B BTNL8 B4GALNT4 SORBS1 EPSTI1 TMEM82 FAM76A POLR2J PURB LCTL ZBED5 TULP2
MCM9 PABPC4 RUNX3 SOX7 AOC3 TMEM79 ICAM5 CARMIL2 CSMD2 TRIM73 TYMS ZBTB4 LNX1 INTS4 MGAT4C ZBED4 NDUFAF8 GNPTAB STRA6 ODC1 PPM1N DUSP5 MCRS1 KCNMB4 RGP1
PAK5 SLC35B2 REX1BD KDM7A CENPL SKA2 PLN KLHDC9 DNAJC10 DCAF16
